CPC020 A549 6H-chloramphenicol-10.0
Homo sapiens, Enrichr library LINCS L1000 Chem Pert

Set type: genes differentially expressed after treatment with a drug or compound
Resource: https://clue.io/

Up-regulated or higher (78):
ABCC8 ACLY ADCY9 AMPD2 ANKRD12 APMAP ARID4B ATF5 ATG3 ATXN10 BCAR3 BET1 BEX4 CACNB1 CARD8 CD40 CDC14B CTSE CYP2A7P1 DNM1L DPY19L4 DPYSL4 DTNA DUSP14 EDAR
ENPP1 ESR1 FERMT2 GFAP HAVCR1 HLA-DRA HTR3A HTR5A ICE1 IDH1 IDH3B IGF1R IPPK JAK2 KAZN KCTD12 KDM5B KIF17 KLHL27 KNG1 KRT31 L1CAM LMO4 LST1 MALT1
MAP2K2 MEIS3P1 MT1G MTF2 MTMR7 NBR1 NCR3 NPRL3 NUP133 OPRM1 PDGFRL PIGF PLA2G2E PRPF4 PTPN1 PTPRF RBKS RENBP RPAIN SPAG1 TDRD3 TGFB1 TICAM1 TM4SF1 TMEM161A
TMEM230 UBR7 WNT7A

Down-regulated or lower (52):
ACO2, ACTN2, AMZ2, APBB2, APOC4, ARL4C, ASGR1, ASGR2, ATF4, ATP2B2, ATXN3, BCAT2, BRCA2, CALM1, CCDC33, CCDC40, CD8B, CEP85, CLEC4M, CMAS, DCP1A, DDX27, DPYD, DST, EIF1AX,
ESRRA, EXT1, GABRA4, GRB10, GTF2E2, HACD3, INVS, IPO9, ITGB3, KAZALD1, KCND2, KRAS, MAGOHB, MELK, OXCT1, PARP2, PPIG, PPWD1, PRB1, PTPRF, RAE1, RNF34, TAF4, TNFRSF21, TNK2,
UTP25, ZNF862
